Organism: Homo sapiens
Source: Harmonizome dataset CM4AI KOLF21J CRISPRi Gene Perturbation Atlas
Set type: gene perturbation
Association: gene-gene perturbation associations by differential expression of gene A following perturbation of gene B
Measurement: gene expression by RNA-seq

Increased expression (196):
ALG10B, P2RX1, BCAS1, SYCE3, PGBDF, OPRM1, CLCA1, QNG1, PON3, BHLHA9, GNRH1, THSD8, NWD1, LRG1, RSPH1, OR5V1, SERPINE1, RRAD, OR2AG1, WT1, PRSS41, PRMT1, RXFP2, FBXL8, CUL4B,
NR1H4, RASL10A, ABCC3, DSG3, SGCA, SLC10A6, ETV2, GNRHR, HTRA4, SOWAHB, EDDM3B, GMFG, OTUD6A, REN, SP7, C11orf86, TUBB8, SIGLEC6, ESX1, WFDC11, CST11, NRN1, RDH8, ASB5, NHLH1,
ALX1, YIPF7, PCDHGA9, ATP23, TBXT, PLPP4, AJM1, VXN, PPDPFL, MUCL3, H4C14, CIMAP1C, RPS21-DT, DRC5, MYL10, OR52E5, SPATA25, TAS2R5, CPED1, RAB44, PCDHB11, PTGDR2, CALCA, LOC124909439, ULBP1,
TMEM235, MSX1, KCNT1, GJD2, RGS21, IL1R2, LRRC72, SOAT2, TUBA4B, COXFA4L2, MS4A12, UPK1B, PRM1, LCN1, CDHR5, PCP2, S100Z, OR9A4, AQP6, C11orf91, S100A14, DQX1, TNR, C18orf63, OXGR1,
CNTF, ADAM7, IL17REL, CGB7, ENTPD8, DRD2, PDK4, VMO1, CCNA1, GPRC6A, KCNA4, FAIM2, SEL1L2, LHX5, IDI2, DLX6, AMN, KIAA1210, C8orf89, LRRK2, DHH, NOG, NACA2, CABP7, TMIGD3,
KIF4B, GALNT15, FZD1, ITPKA, PTGDR, ALOX5AP, OR14A16, ZXDA, PTCRA, CARD9, NUTM2B, ROM1, TMEM156, LHB, TGM6, ESAM, AOC1, CELA2B, ADAM29, CHRDL2, BARHL2, TSPAN32, SLC52A1, ALK, LEKR1,
H4C13, TMEM179, SRP19, NAP1L1, MMP15, SYNCRIP, STARD13, RAB18, GDE1, SH3RF2, DDX20, DEDD2, FKBP11, PROKR2, SPCS1, SELENOS, DYNC1LI1, GGACT, CDT1, SLC15A3, ORAI3, OTOG, EXOC6, TMPRSS11D, ADAMTSL2,
VIPR1, THPO, ALKBH7, NFE2L3, SYN2, NASP, PXK, EPHA10, RGS22, GJA4, EPHA7, C6orf47, IGFBP4, SLC49A4, LAMA3, RNF208, MAL2, PKIA, AGPAT2, MXI1, BCLAF1

Decreased expression (88):
RRH, ADAM8, DSCAML1, CLDN18, PRAM1, ABHD1, MBOAT4, CFAP45, C1QTNF1, DHX8, ETNPPL, PLGLB1, MPL, TMEM215, PODNL1, GEN1, SLC22A6, MAP1LC3C, TSSK6, CLCN1, PTGS1, SPAM1, GLOD5, SPAG4, PSORS1C2,
NME5, OTP, SVOP, WNT16, OAF, NEU4, HMGCLL1, SBK2, CRYGB, ETV3L, CSDC2, ADGRV1, ANKRD45, WRN, SNRNP70, C6orf141, FLCN, NCF2, BEX1, SET, HES1, CCAR1, VPS13D, ZBTB40, SIPA1L2,
SETD5, LMBRD1, KDM4C, VHL, RAB29, PLEKHH2, HPRT1, ARL13B, NPNT, TRPC1, GRIN3A, HACE1, FSCN3, SERPINF2, IKZF3, NEMP2, ZFR, SEC16A, IL1RAPL2, FBF1, SOWAHC, RND2, CDK2AP2, AMOTL2, ZNF460,
SENP3, NXT1, CYFIP1, MED8, FAM168A, APOBEC3D, CFLAR, LIN28B, PHF6, CLCC1, GJC1, ZNF500, PROK2

Set: ALX3
